Organism: Homo sapiens
Source: Harmonizome dataset Sci-Plex Drug Perturbation Signatures
Set type: drug perturbation
Association: gene-drug perturbation associations by differential expression of gene following drug perturbation
Measurement: gene expression by RNA-seq

Increased expression (500):
STXBP5, MUSK, ZEB2, NIBAN1, ST6GAL1, ZCCHC7, LRBA, PRKCB, GSE1, CUX1, ANTXR2, PIK3CB, MED13L, MAML2, MBNL2, ACSM3, CPED1, ST8SIA6, DCAF7, PPP1R9B, HBG2, JMJD1C, RNF24, PPM1E, MARCHF1,
LARP4B, DSTYK, ATP2A3, TBC1D5, ATF5, COA1, PRKAR2B, IGF2BP3, NLK, BCAS3, ADGRV1, NKTR, ZNF609, ANKRD28, ANK3, TAF15, SLA2, GAB2, WARS1, AARS1, CMIP, DYM, SLC39A11, RHOBTB3, YES1,
BMP2K, RAB27B, IMMP2L, PEAK1, ESYT1, ATXN7L1, OPA3, ABHD3, TTC7B, RBM39, EIF5B, MBOAT7, BIRC6, HERC1, GNAQ, AP3B1, CHORDC1, EXOC4, MTHFD1L, SLCO2B1, IARS1, AVL9, ORAI2, HSPG2, GRB10,
CBFA2T3, KAZN, N4BP2L2, WRN, MAP3K5, RPL32, MEF2C, TPR, ABHD2, CMBL, YARS1, AIG1, ZBTB35, HIP1, MYB, GART, PDE3B, PPIB, NF1, DST, RESF1, SON, ZFAND3, MTCL2, MECR,
DNPEP, PRR16, MBTD1, LARP4, CCAR1, DOCK11, GMPS, TNFAIP8, TPM3, ACSL4, ST3GAL2, VWA8, BCR, RPS6, ACBD6, UGGT1, ZYG11B, UBR4, MBNL1, NFE2L2, NAV1, RBBP4, VAPA, ACER3, PDZD8,
GRB2, AAK1, ZNF721, CDC45, FLNA, NIPBL, SERP1, ZMYM4, CHD9, HLA-E, TTC3, VPS13D, ASXL2, NOL4L, FNBP4, R3HDM2, MTHFR, CELF2, POLG2, UNC13D, DMXL1, KCNMB3, EIF4G3, GFPT1, HIPK2,
COLGALT2, P3H1, RCOR1, SUPT16H, PHF14, EHBP1, ZNF83, SYNGAP1, PROC, DIAPH1, SEPTIN11, TEX15, NUDT3, PRPF40A, EEF1A1, NFIA, RABGAP1L, NCAM2, KSR1, NEMF, DEPDC5, CEP350, EHMT1, EPS15, AP2S1,
STX8, SHPRH, POTEF, ADAM10, CANX, TSPAN5, UQCC1, ROBO2, CDK19, EIF3A, STAT5B, RPN2, FNDC3B, USP14, PCCA, COMT, ZKSCAN1, RNF157, RPL35A, AKAP9, GLO1, CAPN1, GDPD1, TRRAP, PDCD6IP,
SLC7A5, RTN3, ATP5F1B, MDN1, SUMF1, ITFG1, SLC35F2, MAVS, MCM4, TLE5, UBE2E1, MARK3, AP1S2, TCF12, RACK1, RPS6KC1, IQCB1, TNRC18, SNRPB, OSBPL6, UBR2, GIT2, LONP2, UBE2G1, LAMP2,
ANKRD11, CDK6, SLC11A2, LRP12, AMFR, ARAP1, ZFYVE9, LUC7L3, QTMAN, GRAP2, DNAJB14, TMEM267, MGME1, ZNRF1, CIRSR, DPY19L3, KDM3B, CDCP1, MLLT10, USP33, ETV6, DCP2, SF3B1, GOLIM4, PLEC,
RNF111, NCOA7, IREB2, VKORC1L1, SUPT6H, PRKCSH, KIF1B, PLCB1, CAP1, LYL1, CLIC4, R3HDM1, CHPT1, NSUN6, CPQ, GALNT10, RBM20, AFG2A, GALNT1, CEP152, RDH10, EDEM3, UPF3A, UBE2L3, MYO16,
CBFB, BRD1, CIZ1, SLMAP, PDS5A, TPGS2, SEL1L, HNRNPLL, HSP90AB1, ITGA2B, ARHGEF6, POLA1, ARHGAP6, IQSEC2, FBXO31, XRCC6, KANSL1, PTCD3, AFDN, PCDH9, FAT1, ZRANB3, SMARCB1, BLTP3A, PHGDH,
ANP32B, ZBTB44, GOPC, HSPA4L, TASOR2, MTOR, SNX29, MAP1B, CASK, SLC38A9, RPL27, FCHSD2, SLC38A1, COPG2, CLCN7, TTI1, NSMAF, ATF7IP2, PIK3CA, CD47, SLC6A4, RPL7, MFHAS1, TWSG1, EEF2,
RO60, RRBP1, CPSF1, KCNH2, ZNF260, MBTPS1, BICD1, ADAMTS6, STX5, FBXO11, HBA1, EMID1, MANBA, SAR1A, ATF7IP, SLC38A7, SLC44A5, PTPRC, BCL2L2-PABPN1, FYRD1, HSPA1A, FHIT, GORASP2, ANKFY1, SCCPDH,
NCOA1, ATP1B3, NARS2, GMCL1, NT5DC3, ATP13A2, CORO1C, ELK4, D2HGDH, BCLAF1, MARCHF6, ACTR3C, ZNF644, GALM, ZNF33A, P2RX1, ZNF367, INVS, ORC6, GOLGA3, LETMD1, SLC38A10, ZNFX1, FBXL20, NFAT5,
COX7A2, MYO9A, ABI2, MIA3, PIAS2, SMIM8, CFAP70, PFAS, RICTOR, HLCS, MCU, TAPBP, CDC37, ZC3H18, CNNM2, PHC3, CYSTM1, EIF4H, FRYL, NEDD4, CATSPERB, CSDE1, CTSD, ROCK1, VPS41,
FUCA2, CLNS1A, TXNL4A, PHKB, SETD1B, WDR36, FOXP1, RCSD1, SGPP1, NUCB2, COMMD1, FAM184A, RPL11, CCPG1, GPBP1L1, TFAM, TRA2B, CYB561, SLC40A1, FARS2, TRPV2, SCAND3, TRAPPC9, OXSR1, CEPT1,
SERPINH1, ASH2L, FBXO22, WWP2, FAR1, RAB27A, HCFC1, WNT5B, SREBF1, POC5, ACTR3, SPIDR, LONP1, DENND5B, RUSC2, FBXL17, ERBIN, TMEM117, SARAF, SCYL2, SPRED2, DNM1, SMURF2, PARD3, CTCF,
SENP1, CEP290, PHYKPL, SUCLG2, CREB3L1, PHACTR2, PRIM1, NEBL, ALPK1, ZBTB41, HMOX2, PPP2R2A, HACD3, TXNDC12, TFPI, SLC7A1, MRE11, DHX9, SMG7, MACROD2, NSUN2, KCNQ5, DNAJB6, SLC30A7, MCF2L2,
APTX, RPS16, XPOT, CARS1, HEPH, FAM241A, CALR, WDR82, TMEM44, SLC25A12, ADAMTS19, EXOC6, C16orf95, CYRIB, PDLIM5, TLK1, MRNIP, BAG6, HBS1L, ZNF253, SYMPK, SMG6, CDK17, CRTC1, QSER1

Decreased expression (500):
SMYD3, ENO1, EPB41, GAPDH, P4HA1, SLC2A3, MAN1A1, ARL15, TGFB1, SLC25A37, RAB11FIP1, ACTN4, FBXL13, MKI67, FDPS, KRT8, FAM13A, ABL1, ALDH1A2, GNPDA1, FAF1, LDHA, ESYT2, NR6A1, PRKCA,
ACSS2, KIF2A, GBE1, NMU, ASH1L, PKM, MACF1, STRN3, KLHDC10, DARS1, PRKDC, CENPP, CRKL, SLC6A6, MARCHF3, SAMD4A, UBR5, PABPC1, DNM2, STAG2, PICALM, KDM4B, ESRRB, CDKAL1, SORBS1,
SRRM2, HSP90AA1, ZMYND8, SLC6A8, PCSK6, SCN9A, SND1, LDLR, LIMS1, P4HB, GTF2IRD1, CD2AP, SSR1, IQGAP1, FAM178B, MYCBP2, CMC4, KDM6A, CNTNAP2, GLUL, MAPK1, HSP90B1, JARID2, TNIK, ZC3HAV1,
SMARCC1, RLF, RPS8, USP15, MAN1A2, RPLP2, RBPJ, RELN, EIF3I, CTNNA1, SQSTM1, BRCA1, MGAT5, BAZ1A, SLC16A1, TBL1XR1, PRRC2C, BRIP1, CLINT1, LRRC8B, FCHO2, KMT2A, NPM1, SEC24A, FBXO42,
WWOX, TENM1, SIK3, NGLY1, UBC, RBM14-RBM4, BNIP3L, MICAL2, UBAC1, PDE8A, RBM15, CHCHD3, PFKFB4, TIMP1, HERC2, ZFYVE28, TXNRD1, KIF20B, YEATS2, MYO18B, DENND1A, KMT2C, TAC4, HDLBP, SLC2A1,
GOLGA2, BACH2, PDPK1, MED12, GATAD2B, POM121C, RNF217, PRELID2, SEMA4B, ARHGAP21, GNB1, BCOR, KHDRBS1, ZC3H4, RHOA, BST2, EIF4G1, INSIG1, PTGES3, DHX15, DNMT3B, NUMB, TNRC6B, AGPAT4, KDM5B,
NUSAP1, HNRNPU, RANBP9, SBF2, PGK1, SNRNP70, KRT19, MARCHF7, PCSK7, CUL1, CEP104, DYNC2I1, POU2F1, NAA25, ZNF292, RNF138, NOP58, UBAP2, PRKAR1B, POFUT4, RPL28, ATAD2, FNDC3A, GDI2, ANKRD17,
BTBD7, PHTF2, CEP85L, RBL2, NUP214, DENND5A, HMGCS1, RPS21, ELF2, ARID1A, KIF15, TXNIP, FAM193A, YIF1B, SLC25A25, RAB6A, KAT6A, SREBF2, SLC5A3, EGLN3, MORC3, HIVEP1, TMOD1, FUBP3, MAPKBP1,
ZNF121, LOC112694756, ABCC1, DNAJC11, GMPR, PI4KA, CCNY, CAPZA1, TNPO2, DENND4A, CDYL, TRAP1, PLCD1, LRRC61, H4C8, SRSF10, MYLIP, CDC42BPA, NFATC3, SCAF8, TAOK3, PTK2B, AGAP3, PPARD, ANKRD13C,
PRKCI, TAF1, CBL, FANCA, KPNB1, TPI1, EIF2B3, FAM168A, CFAP20DC, DHRS3, GEMIN5, RPS7, LBR, WDR33, AKAP8L, PPP2R5E, THEM4, RREB1, CHML, GPHRA, MAP4K5, EGFL7, DEAF1, TET3, DIAPH3,
NPEPPS, CKB, METAP1, WDR26, VTI1A, SNX3, AHDC1, HBE1, ALKBH5, ABCA7, WDR20, TTC1, FN1, TIAM2, CD164, TMEM135, BCAP31, GON4L, DLG5, SCG3, POLE2, USP37, UHMK1, NUP205, SBNO1,
ACACA, AK4, PLEKHM2, TGFBR3, RIPK1, SCFD2, RAI14, BUB1, SACK1A, SFSWAP, ANKRD12, ECPAS, KRT18, SIRT2, TUBB, SFXN1, C6orf62, PFN1, GDNF, ZC3H7A, BHLHE40, FDFT1, CEBPZ, TFR2, IGF2R,
SMC5, RHBDD2, YDJC, PTPRA, RPL3, NPAT, MAP4K4, FOXK2, INPP5B, GAPVD1, TNIP1, KIAA1328, LPCAT3, EEF2K, CAPRIN1, MACROD1, TRIM24, TYK2, USP42, ERO1A, RIOK3, RAPGEF1, ATAD5, SCARB1, SNAP23,
ILF3, OSBPL9, LONRF2, SERBP1, CDK12, SEMA3A, ITGA5, H2BC8, RSRP1, NT5C3A, PDCD10, FNBP1, TOP2A, JAK1, BLTP3B, ARFIP1, AHCYL1, RNF168, L2HGDH, RAP1B, CPEB3, TRAPPC10, RNASE1, RTN4, DYNC1H1,
SMPD4, GDA, NAP1L1, GALNT2, ENSA, ARID4B, HILPDA, DCAF1, SLC25A2, XPR1, ARG2, GLRX3, ZNF175, NCALD, USP4, KIDINS220, PDSS2, LRP8, ARHGAP24, THRB, TCOF1, ZNF592, NDRG1, HS2ST1, PPP3CC,
MPZL1, NOC2L, KIAA1958, MED13, GFOD2, NUP107, ASXL1, H2BC11, PRC1, COASY, SMAD3, KYAT1, DNAH14, ADCY7, MLXIP, CDC25C, RSL1D1, MAGI3, RFC2, FOXJ3, AGPAT5, ERC1, CPEB4, FLT1, SETD5,
TMED5, CHD4, DNAH8, FAM222B, GNAI3, VPS35, SCAI, SEC63, BAIAP2, ADD3, BMAL2, TEC, NCAPD2, SERF2, H2AZ2, BRK1, GSR, NRDC, MSMO1, MTCL1, PLP2, RPL34, RRP15, PNPLA8, METTL16,
RPL22, TRIM27, SORCS1, RALY, TNRC6A, PTP4A2, WDR45, RAP1A, SYNJ2, HSPA5, SRPK2, GSPT1, LRCH3, SEC24B, RAD23B, FRRS1, POM121, XPO5, NDUFAF2, RNASEH1, SUSD6, USP48, CLEC16A, ARF4, SLC19A1,
QSOX1, PIP4K2A, VEGFA, CRPPA, REXO4, FLNC, EPHB6, PDXK, APOC1, C1orf159, ORC4, ASL, RHD, COL6A5, BLZF1, BRD4, DCAF16, RMND5B, LEPROT, RSF1, PRAME, ATIC, CRADD, GALNT15, ING3,
ZNF124, DCHS2, UPF1, ANAPC5, YY1AP1, ADAMTS14, MRPS27, CD46, UBE2J2, CREB3L2, DOCK8, OLA1, MEF2D, RIOK1, CPPED1, SMC4, PDE4A, RPS20, ZNF804A, LIN54, DHCR7, SMAGP, AGPS, SDCCAG8, TMEM50A

Gene list: K562_SNS-314 Mesylate_10µM_24h
SNS-314 Mesylate 10µM perturbation in K562 cell line at 24h timepoint (Sci-Plex)
